Organism: Homo sapiens
Source: Enrichr library Kinase Perturbations from GEO
Set type: genes differentially expressed after knockdown, knockout, mutation or overexpression of the named gene
Resource: http://www.ncbi.nlm.nih.gov/geo/

Up-regulated or higher (300):
IL6, HUNK, RAC2, ID4, CDC42, RPS8, RPS19, FOXI1, SCAPER, MCF2L, ACLY, ADAM22, CLIC5, SHANK2, SLC12A1, ELMO1, PTCH1, RERE, PITPNA, ITGB3, PDCD6, FAM107A, ALPG, TRIM45, TRIM3,
PRDX6, LMNB2, CRYBA4, DPYD, TDRKH, PYGL, SHISA6, GBX2, RARB, CPA2, ADCYAP1, DRD3, MAPKAPK2, NR4A3, SOD3, TCP11L1, SCGB1D1, TH, SAFB, SRSF9, RPL7, KRT36, IL12B, WNT6, LRTM1,
TRAF3IP2, TGFBR3, RPS6KA2, ENSA, DESI2, VEGFC, UPK1B, HBG2, ELAVL1, UQCRFS1, SNRNP27, SLCO1A2, HAB1, MTMR1, ERG28, MET, KDELR3, BEX3, PALMD, ARNT, LIMCH1, NDUFA2, LONRF3, CDK2AP2, FUS,
TCF3, IL4R, KIF4A, RNPS1, SLC5A12, MYRF, GNG3, CAMK2B, SPRR1A, SPRR2D, TEAD1, SPTLC2, GPATCH4, COX6A2, SH3GL2, CNR1, SMAD6, DUSP7, ICAM1, GRK2, SMAD3, IGLJ3, MEG3, CACNA1F, NUP188,
GHRHR, FCAR, PDE10A, ETV1, NEFL, EWSR1, GTF2A2, NCKIPSD, E2F4, ST6GAL1, MYO5A, CYB5R4, KCNN3, GLG1, B3GALT4, TRPM1, PTTG2, LRRTM4, NF2, SULT1C2, FBXO40, NOL3, EIF2S1, MAIP1, AMELX,
FOXA2, CRIPT, TIMM44, GALNT2, AKR1D1, PRIM1, DEFA5, COX5B, SMCP, PTHLH, TRPA1, PECAM1, MSMB, SLC8A1, DMPK, TRAT1, CES2, RABIF, NPAS1, PPP1R3A, PHF14, ZCWPW1, GALNT3, GRK4, CYP1B1,
ADM, OIP5, SIRT3, WDR1, FEZ2, GNB5, NDST4, ADAM28, YTHDF1, EIF4B, RIT2, PSMD5, SETD3, DENND5B, DPYSL4, CSTF1, PLXDC1, IL17A, SCN3B, EXD2, RPS2, CADM1, RGS1, QRICH1, TMEM121,
CASP1, SPAM1, HCAR3, H3C1, NFYC, ITGA6, SHC3, MTAP, SHMT1, MATN4, LTBP2, NPC1L1, HLA-DQB1, LOX, PDE4DIP, EPOR, PLAU, EDNRA, UMPS, DMD, ACTA2, SPRED2, RAB4A, VGLL1, ZDHHC3,
STOM, PDE4D, EIF3F, SLC4A10, ATP6V1H, ENPEP, LDLR, KCNA1, POTEKP, POLDIP3, MGAT4C, LIPC, CMKLR1, GLUD2, CKM, BAX, BHMT2, GPRC5D, PDE1C, ANXA13, RAB2A, PPP1R17, CHI3L1, ABCA6, DAZ2,
ACTB, GREM1, PTGDS, CHST3, DCT, CALCR, SLC17A7, DUOX1, HPCAL4, EDDM3A, TECPR2, MFNG, IVL, CTDSP2, SDHA, BSG, GORASP2, LAIR1, PSMD10, UBE2L3, PEX5L, MIA, GRIA1, ABCC3, ATP6V1E1,
ZNF287, TUBB3, LOC100130741, LIMK1, CRHR2, AREG, TERF2, ARHGEF15, ARF1, ATP2C2, ALDH6A1, AURKA, EPB41L4A, DCAF7, COX5A, TUSC3, ADCY2, IFI44L, SLC26A3, ENTPD1, IFNAR2, CYLC2, IL1B, PTN, SOX11,
GK, TGIF2, BCL7A, C9orf78, COL4A3, CNTNAP2, OTC, AGTR2, ELL3, SERPINB13, UPK3A, LINC00663, TPP1, UTS2, THBS1, COIL, BAZ2A, SSX3, PECR, PCBP1, CHD4, CSDC2, TES, TMBIM6, CTNNA1

Down-regulated or lower (300):
ABCD4 ADGRB3 ADH1C AGAP4 AGPAT4 AK2 AK6 AKAP1 ALB ALDH8A1 ANGPTL2 ANKLE2 ANKRD10 APP ARGLU1 ARSF ASXL1 ATP5F1C B2M BCAP29 BIN2 BTN2A1 BTN3A1 CAP2 CAPZA1
CARF CASP4 CASQ2 CD8A CDC14A CDC73 CDKN2D CENPU CHD3 CHRNA3 CLK2 CMC1 CNOT2 COL7A1 CRHBP CROCCP2 CRP CSPP1 CUZD1 CYP2R1 CYRIB DAPP1 DBF4B DCLRE1C DDR1-DT
DDX11 DDX39B DLL3 DNAJC7 DOCK5 DSCAM DSN1 EDA EHHADH EIF3M ENOSF1 ENTPD4 EPHB1 ERO1B ESD EXOSC10 EZH2 FAM222B FAM224A FANCL FBXO22 FCGBP FEZF2 FGFR1 FLCN
FTO GAD1 GART GGA1 GK2 GLIS1 GNL2 GOLGA1 GPER1 GPHRB GRB10 GRIK1 GSDMB GTF2H2 H2AZ1 HAL HBS1L HDAC9 HDC HEPH HJURP HLF HMGB1 HNRNPA1 HOXA7
HPD HSPA6 HSPA8 HSPBAP1 IFI44 IFT25 IL18BP IL36RN IMPA1 INTS8 IPO9 ITSN1 KCNV1 KDM2A KDM5D KHDC4 KIF13A KIR2DL3 KLC1 LIPT1 LOC100288069 LRCH1 LRP5L LRRC40 LSG1
LUC7L3 MAGEC2 MAGI1 MAN2A2 MAT2A MBD4 MED6 MGC12488 MORC3 MRPL20 MSANTD2 MYEF2 MYL12B N4BP2L2 NACA4P NACC1 NANOG NDUFA5 NEIL3 NFX1 NGDN NMT2 NOVA2 NPFF NPR2
NR2C1 NR6A1 NSA2 NSMCE2 NUP54 OLFML1 OR2W1 ORC3 ORC6 OSGEPL1 OSGIN2 P2RX1 PCBP2 PCLAF PCSK6 PDE4C PDS5B PDZRN3 PFDN6 PGAP1 PGF PGK1 PHC3 PHF7 PIGR
PKM PKN2 PLGLB2 PNISR POGZ POLD3 POLE2 PON2 PPP2CA PRDX3 PRIM2 PRKRA PRMT2 PSPC1 PTMA RAB25 RAB36 RABL2B RACK1 RAD1 RARS1 RAX RBM39 RBM5 RCAN2
REPS1 RFX3 RNF115 RPL10 RPL17 RPL23 RPL35A RPL5 RPLP2 RPS14 RPS25 RPS27A RRBP1 RSRP1 SACM1L SCD5 SDC3 SDHD SELENOP SETD4 SHLD2 SKIC8 SLC25A37 SLC35A1 SLC35E1
SND1-IT1 SNHG3 SNX5 SOCS7 SPAG5 SPAG6 SPATS2 SPG21 SPG7 SPON1 SRP9 SRSF11 SRSF5 SRSF7 SS18L2 SSBP1 SSTR2 STAB1 STIP1 SUGP2 SUMO2 SUMO4 SUPT20H SVIL SZT2
TACR3 TAF1D TARDBP TBC1D1 TBC1D9B TBCA TBX19 TCF12 TCF7 TGFA TM2D1 TMEM245 TRAPPC10 TRERF1 TSR1 TTC33 TTLL5 TUBB7P UBA3 UBE2D2 UBE2E1 UBXN8 UGT2A3 UGT2B17 UNC13A
UPF3A USP16 USP33 VEZT VPS53 VRK2 ZBTB20 ZC3H15 ZC3H7B ZCCHC8 ZDHHC6 ZFAND6 ZNF266 ZNF302 ZNF354A ZNF500 ZNF506 ZNF510 ZNF536 ZNF589 ZNF609 ZNF665 ZNF667 ZNF721 ZSCAN18

Gene list: JAK2_knockdown_192_GSE54645
Study: GSE54645
